Experiment: EBF1 OE MOUSE GSE2192 CREEDSID GENE 859 DOWN
Species: Mus musculus (genes given as human orthologs)
Database: ChEA3 benchmark signatures
Content: genes that go down after a single transcription factor is knocked out, knocked down or overexpressed (GEO study)

Genes (268):
WSB1 KCNJ9 SULT1A1 ANXA1 CFD S100A6 CD63 C3 LAPTM4B NUCB1 GRN CTTN RASA3 PLP2 SPARC FOXO3 ATP6V0C COL5A2 ATP6V0E1 XDH TMSB4X SEPTIN7 APP GPC1 H1-0
THBS2 GABARAP NEK7 COG6 TMSB10 SMIM14 ZNRD2 ASAH1 TMEM123 MYO1C AP3B1 LPP MBNL1 TWIST2 STIM1 MSN S100A4 PDK4 ITM2B ORM2 MARVELD1 CD99 FTH1 ARHGDIB ERRFI1
COL1A2 MYL12A SAT1 NR2F6 TUBA1A ADD1 HNRNPH1 RHOB CNN2 TPM1 SPTBN1 RSU1 PTGR1 RPS7 CLIC1 SQSTM1 SGPP1 FSTL1 NNT GLMP RPS28 ATG12 PTTG1IP RIN2 GSN
MT1A VMP1 RAC1 HSD17B11 TPP1 CTSA RNASE4 NDFIP1 DSTN FKBP5 SHISA5 CCNL2 RPL13 SIRT2 PTPRS NPDC1 SPTAN1 SBDS HSP90B1 KCTD10 ATP6V1G1 FBLN2 RSRP1 MACF1 RBP1
ADARB1 LIMA1 ZFP36L2 DDX17 CAP1 DDX5 IDH2 TSC22D1 CLK1 LAMP1 SESN1 SRSF5 CLEC3B SLC12A2 S100A11 MFGE8 LAPTM4A ANAPC5 DPEP1 MYH9 RPS23 SAR1A ARPC2 HDAC7 SRA1
RECK AGT BDNF NUDT9 FGFR2 SUN2 HINT1 DCN CD34 SLC3A2 MAGED1 TNIP1 FN1 CSTB SGK1 GAS1 RHOU PRDX4 SERINC3 THY1 OSBPL5 PRSS23 RRAS JUND LUM
PTGIS COL4A2 CTDSP2 RETN PLIN2 CBX6 EMP1 C12orf57 PNP B2M PISD UGT1A10 VEGFD CST3 RAB7A FYRD1 CITED2 GAA PSAP GLUD1 HCFC1R1 CEBPD LTA4H LRP1 RTN4
TSPAN9 ANGPTL2 MT2A H3-3B RAF1 UGDH SPARCL1 EGLN2 COL6A3 MGP CPE PRRX2 GNAI3 DUSP1 AEBP1 PSD TMEM167A S100A10 ITGB1 LAMP2 TPM4 H3C11 HSPA1B ANXA4 NPC2
EEF1A1 MYADM DNAAF10 LGALS1 AKR1A1 SOCS2 CD24 EIF4A2 BGN TXNIP MAN2A1 CALU LCN2 SVIL RNH1 MAP1LC3B RABAC1 PCOLCE AOC3 RPL37A COPA TSPAN4 CTSD PTPRN EEF2
LPAR1 CDO1 TSPO MMP14 DDIT4 MYL12B PDGFRA CAPN6 CD81 LOX RPN1 AHNAK IGFBP6 PLAT DYNC1H1 DDB1 PCDHGA10 UBB CAVIN3 GRINA ITM2C CLTC ATRAID NUDT4 NISCH
CTSL VCAN CNN3 DNM1 ANXA2 COL6A1 GABARAPL1 NSA2 CTNNB1 MEG3 ZWINT COL1A1 SAA3P LGALS3 STX2 RPLP1 ETS2 ACTG1
